CPC013 HEPG2 6H-s1040-10.0
Homo sapiens, Enrichr library LINCS L1000 Chem Pert

Set type: genes differentially expressed after treatment with a drug or compound
Resource: https://clue.io/

Up-regulated or higher (51):
- GOLGA1 (golgin A1)
- PTPRF (protein tyrosine phosphatase receptor type F)
- BAHD1 (bromo adjacent homology domain containing 1)
- UTP25 (UTP25 small subunit processome component)
- CCDC59 (coiled-coil domain containing 59)
- EPOR (erythropoietin receptor)
- ABCC3 (ATP binding cassette subfamily C member 3)
- AMDHD2 (amidohydrolase domain containing 2)
- ELK1 (ETS transcription factor ELK1)
- TAF1A (TATA-box binding protein associated factor, RNA polymerase I subunit A)
- PRCP (prolylcarboxypeptidase)
- ACVRL1 (activin A receptor like type 1)
- GM2A (ganglioside GM2 activator)
- ALG8 (ALG8 alpha-1,3-glucosyltransferase)
- ASH1L (ASH1 like histone lysine methyltransferase)
- CIB2 (calcium and integrin binding family member 2)
- ADCY9 (adenylate cyclase 9)
- ANKFY1 (ankyrin repeat and FYVE domain containing 1)
- CHRNG (cholinergic receptor nicotinic gamma subunit)
- FMO2 (flavin containing dimethylaniline monoxygenase 2)
- EPHA3 (EPH receptor A3)
- ARHGAP35 (Rho GTPase activating protein 35)
- INPP1 (inositol polyphosphate-1-phosphatase)
- RAD50 (RAD50 double strand break repair protein)
- ADGRB1 (adhesion G protein-coupled receptor B1)
- GYPA (glycophorin A (MNS blood group))
- GAR1 (GAR1 ribonucleoprotein)
- DDX27 (DEAD-box helicase 27)
- ARID5B (AT-rich interaction domain 5B)
- C11orf71 (chromosome 11 open reading frame 71)
- GRWD1 (glutamate rich WD repeat containing 1)
- CAPRIN2 (caprin family member 2)
- HMOX2 (heme oxygenase 2)
- GREM2 (gremlin 2, DAN family BMP antagonist)
- ARL4C (ARF like GTPase 4C)
- AGL (amylo-alpha-1,6-glucosidase and 4-alpha-glucanotransferase)
- CPNE6 (copine 6)
- DDX19A (DEAD-box helicase 19A)
- LAMA3 (laminin subunit alpha 3)
- DHRS2 (dehydrogenase/reductase 2)
- NFX1 (nuclear transcription factor, X-box binding 1)
- XPO7 (exportin 7)
- CUL5 (cullin 5)
- APAF1 (apoptotic peptidase activating factor 1)
- APOBEC3A (apolipoprotein B mRNA editing enzyme catalytic subunit 3A)
- DNAJC4 (DnaJ heat shock protein family (Hsp40) member C4)
- ACVR2B (activin A receptor type 2B)
- DHRS12 (dehydrogenase/reductase 12)
- CALCRL (calcitonin receptor like receptor)
- BLMH (bleomycin hydrolase)
- HNRNPH2 (heterogeneous nuclear ribonucleoprotein H2)

Down-regulated or lower (60):
ARL3 SMNDC1 TUBB6 PTPN21 ITGB3BP SH3BP5 RASGRP2 PPP1R14B IFNA14 ASAH1 APPBP2 CLCNKB TAPBPL REEP5 BCKDHB FOXI1 DNAJC6 CAD ARHGAP32 EML3 RNMT ARHGAP33 CCND3 ERVMER34-1 DTNB
COL4A3 PLPP3 EPHB1 MELK BAD DBI HTR5A ITPR1 CDC14A IL12A SLC26A1 EED BICD2 CEP170 HBB ACOX3 TEX41 IFT122 TSKU FKBP14 CLEC7A PSMD10 EIF5A YRDC CARMIL1
CDC16 ATP2C1 CDH3 TP53BP1 CDC25B AKR1C3 OPRM1 CENPC PKLR OR7C1
